Set: Mouse liver 6 months vs 14 months GSE15129 aging:322
Species: Mus musculus
Database: Enrichr library Aging Perturbations from GEO
Study: GSE15129
Set type: genes differentially expressed between older and younger samples
Resource: http://www.ncbi.nlm.nih.gov/geo/

Up-regulated or higher (342):
1200015M12Rik, 3930401B19Rik, A130040M12Rik, Acp5, Acsl5, Acss2, Actb, Actr3, Adgre5, Ahcy, Ahsg, Aif1, Ambp, Amy1, Apcs, Apoa1, Apoa4, Apob, Apof, Apol9b, Por, Arhgdib, Arpc2, Atp6v0c, AW112010,
Azgp1, B2m, Bach1, BC023105, BC094435, Bnip3, Bsg, C1qa, C1qb, C1qc, C1ra, C1s1, C2, C3, C4b, C8a, C9, Calm1, Calr, Ccl6, Cd163, Cd24a, Cd302, Cd52, Cd5l,
Cd74, Cebpb, Ces1d, Cfi, Cfl1, Cfp, Chchd10, Clec4f, Col18a1, Cp, Creg1, Crip1, Csad, Csf1r, Cst3, Ctla2b, Ctsb, Ctsd, Ctsh, Ctss, Ctsz, Cxcl13, Cyb5r3, Cyba, Cyp2c23,
Cyp8b1, Decr2, Depp1, Dgat2, Dhcr7, E430024C06RIK, Eef1b2, Egr1, Eif3f, Eif5a, Elovl2, Eno1b, Ephx1, Errfi1, F12, F2, F5, Fabp5, Fads6, Fam25a, Fasn, Fcer1g, Fcgr4, Fcna, Fetub,
Fga, Fgl1, Fth1, Ftl1, G0s2, G6pc1, Gapdh, Gbp10, Gbp7, Gclm, Gm10268, Gm10269, Gm10335, Gm13363, Gm13430, Gm16374, GM20253, Gm3150, GM3601, Gm5526, Gm5805, Gm6402, Gm6788, Gpi1, Gpld1,
Gpx4, Grn, Gstp1, Gulo, H2-D1, H2-Eb1, H2-T22, H2-T23, H2ac23, H6pd, Haao, Hba-a2, Hbb-b1, Hck, Hectd1, Herpud1, Hexa, Hgfac, Higd1c, Hmgcs1, Hnrnpu, Hp, Hpn, Hpx, Hsp90aa1,
Hsp90ab1, Hsp90b1, Hspa1b, Hspa8, Idi1, Ifi30, Ifitm3, Igf1, Igfbp1, Igfbp2, Igfbp4, Ighm, Igkv6-23, Igkv8-30, Iglc2, Iglc3, Igtp, Iigp1, Inhca, Itgb2, Itih1, Itih3, Itih4, Itm2b, Itm2c,
Kng1, Lamp1, Lcat, Lcn2, Lgals3, Lgmn, Lilrb4a, LOC100503055, LOC100503721, LOC630855, Lpin2, Lrg1, Ly6a, Ly6e, Ly86, Lyz1, Lyz2, Malat1, Marcks, Marco, Mcfd2, Mela, Mknk2, Mpeg1, Psap,
Nckap1, Nfkbia, Ngp, Nme2, Oaf, Orm1, Osgin1, P4hb, Pabpc1, Pck1, Pfn1, Pglyrp2, Pink1, Pira1, Plac8, Plg, Plin2, Plpp3, Pltp, Rbp4, Ppara, Ppia, Ppib, Ppm1k, Proc,
Psma4, Psmb8, Psmb9, Psme1, Psme2, Ptges3, Ptma, Ptpn1, Ptprc, Ptprf, Pzp2, Rack1, Rbp1, Rhob, Rnase4, Rnaset2a, Rnf125, Rnf145, Rpl10, Rpl10a, Rpl12, Rpl13, Rpl13a, Rpl14, Rpl14-ps1,
Rpl17-ps10, Rpl17-ps9, Rpl18, Rpl18a, Rpl19, Rpl22, Rpl22l1, Rpl23a, Rpl26, Rpl27, Rpl27a, Rpl28, Rpl32, Rpl34, Rpl35, Rpl35a, Rpl36, Rpl36a, Rpl37rt, Rpl39, Rpl4, Rpl41, Rpl5, Rpl6, Rpl7a,
Rplp0, Rplp1, Rplp2, Rps10, Rps11, Rps15, Rps16-ps2, Rps17, Rps18, Rps18-ps6, Rps20, Rps23, Rps24, Rps27rt, Rps29, Rps4x, Rps6-ps4, Rps8, S100a8, S100a9, Saa3, Sar1b, Selenow, Serpina10, Serpina11,
Serpina1b, Serpina3g, Serping1, Shisa5, Slc25a39, Slc25a47, Slc27a2, Slc38a3, Srgn, St3gal5, Stard10, Stat1, Stat3, Tapbp, Tecr, Tff3, Tgtp1, Tle5, Tm7sf2, Tma7, Tmbim6, Tmem176a, Tmem176b, Tmprss6, Tmsb10,
Tmsb4x, Tmt1a, Tmt1b, Tomm6, Trf, Tspan4, Tuba1b, Txndc5, Tyrobp, Ubb-ps, Ubl3, Vcp, Vim, Vsig4, Vtn, Wfdc17, Zfp36l1

Down-regulated or lower (257):
0610005C13Rik, Aadac, Aadat, Aass, Abat, Abcb11, Abcc3, Acaa1a, Acaa1b, Acaa2, Acad11, Acadl, Acadm, Acat3, Acsl1, Actg1, Adh1, Adh4, Adk, Adtrp, Afm, Agmat, Agxt, AI195470, Akr1c12,
Akr1c14, Akr1c6, Alad, Alb, Aldh1a1, Aldh6a1, Aldh9a1, Amdhd1, Apoa5, Apoc1, Apoc3, Apoc4, Apoe, Apoh, Apom, Aqp9, Arg1, Arrdc3, Ass1, Tat, Atf5, Atp5f1a, Atp5f1b, Atp5mc3, Atp5me,
Atp5mj, Atp5mk, Atp5pb, Atp5pd, Bckdhb, Bdh1, Bhmt, Bud31, C8g, Ca3, Cd1d1, Cdo1, Cela1, Cers2, Ces1e, Ces1f, Ces2a, Ces3b, Chchd2, Cmbl, Cox4i1, Cox6b1, Cox6c, Cox7a2, Cox7c,
Coxfa4, Cps1, Crot, Cryz, Scp2, Cth, Cyb5a, Cyp17a1, Cyp1a2, Cyp2a12, Cyp2a5, Cyp2b13, Cyp2b9, Cyp2c29, Cyp2c38, Cyp2c39, Cyp2c50, Cyp2c54, Cyp2c70, Cyp2d10, Cyp2e1, Cyp2f2, Cyp3a11, Cyp3a25, Cyp4a10,
Cyp4a14, Cyp4v3, Cyp7a1, Dbi, Dbp, Dcaf11, Ddt, Decr1, Dhrs4, Dio1, Ech1, Echs1, Eif4a2, Ephx2, Ero1a, Etfa, Etfb, Etfdh, Fabp1, Fbp1, Fh1, Fmo1, Ftcd, Gjb1, Gjb2,
Gldc, Glo1, Gm10221, Gm4076, Gm8225, Gnmt, Gnpnat1, Got1, Gpx1, Gsta2, Gsta3, Gsta4, Gstk1, Gstm1, Gstt2, Gstt3, Gstz1, H2bc13, Hacl1, Hadh, Hagh, Hal, Hamp, Hamp2, Hao2,
Hgd, Hmgcs2, Hpd, Hsd11b1, Hsd17b2, Hsd17b4, Hsd3b7, Hspd1, Hspe1, Insig1, Kmo, Krt18, Ldha, Leap2, Lect2, Lgals9, Lipc, LOC100048884, Manf, Maob, Mdh1, Mgst1, Mid1ip1, Mpc1, Mrpl12,
Msmo1, Msrb1, Mt2, Mtarc1, Mup10, Mup3, Mup7, Nat8f2, Ndrg2, Ndufa13, Ndufa9, Ndufb9, Ndufs5, Neat1, Nipsnap1, Nit2, Nrn1, Nudt7, Oat, Oaz1, Oaz1-ps, Paics, Park7, Pdhb, Pdia3,
Pecr, Pgk1, Pgrmc1, Phyh, Pigr, Pipox, Pomp, Pon1, Ppa1, Prdx1, Pxmp2, Pygl, Qdpr, Rgn, Rida, Rpl21, Rpl36al, Rps2, Saa1, Saa2, Sds, Sdr42e1, Sephs2, Serpina1a, Serpina3m,
Serpinb1a, Serpinf1, Sgk2, Slc10a1, Slc17a3, Slc25a15, Slc2a2, Slc38a4, Sod1, Sqor, Srebf1, Srsf5, Stra6l, Sult1a1, Sult2a2, Sult2a8, Sult3a1, Suox, Tdo2, Thrsp, Ttpa, Tuba4a, Ugt2a3, Ugt2b1, Ugt2b35,
Ugt2b36, Ugt2b5, Uox, Upb1, Uqcrc2, Uqcrfs1, Urah
